Organism: Homo sapiens
Source: Enrichr library LINCS L1000 Chem Pert
Set type: genes differentially expressed after treatment with a drug or compound
Resource: https://clue.io/

Up-regulated or higher (49):
- ABAT (4-aminobutyrate aminotransferase)
- ABCG1 (ATP binding cassette subfamily G member 1)
- ANKRD10 (ankyrin repeat domain 10)
- ATXN1 (ataxin 1)
- CCN2 (cellular communication network factor 2)
- CD9 (CD9 molecule)
- CLIC5 (CLIC family member 5)
- COL18A1 (collagen type XVIII alpha 1 chain)
- CXCR4 (C-X-C motif chemokine receptor 4)
- DDR1 (discoidin domain receptor tyrosine kinase 1)
- DKK3 (dickkopf Wnt signaling pathway inhibitor 3)
- EPHA3 (EPH receptor A3)
- F2RL1 (F2R like trypsin receptor 1)
- FAM171A1 (family with sequence similarity 171 member A1)
- FHL1 (four and a half LIM domains 1)
- FLRT3 (fibronectin leucine rich transmembrane protein 3)
- FOXO4 (forkhead box O4)
- GNB5 (G protein subunit beta 5)
- GPC4 (glypican 4)
- GRN (granulin precursor)
- H2AC6 (H2A clustered histone 6)
- HLA-E (major histocompatibility complex, class I, E)
- LEPROT (leptin receptor overlapping transcript)
- MATN2 (matrilin 2)
- MT1F (metallothionein 1F)
- NELL2 (neural EGFL like 2)
- NMT2 (N-myristoyltransferase 2)
- P2RX4 (purinergic receptor P2X 4)
- PDZD2 (PDZ domain containing 2)
- PEG10 (paternally expressed 10)
- PFKL (phosphofructokinase, liver type)
- PTPRN2 (protein tyrosine phosphatase receptor type N2)
- RAD51C (RAD51 paralog C)
- RBP1 (retinol binding protein 1)
- REEP1 (receptor accessory protein 1)
- RGS13 (regulator of G protein signaling 13)
- RPS6KA2 (ribosomal protein S6 kinase A2)
- SAT1 (spermidine/spermine N1-acetyltransferase 1)
- SCGB2A2 (secretoglobin family 2A member 2)
- SELENOP (selenoprotein P)
- SGCE (sarcoglycan epsilon)
- SOX9 (SRY-box transcription factor 9)
- SSBP2 (single stranded DNA binding protein 2)
- SYT1 (synaptotagmin 1)
- TFF1 (trefoil factor 1)
- TFF3 (trefoil factor 3)
- THBS1 (thrombospondin 1)
- THSD7A (thrombospondin type 1 domain containing 7A)
- VPS28 (VPS28 subunit of ESCRT-I)

Down-regulated or lower (61):
- AK2 (adenylate kinase 2)
- ALOX5 (arachidonate 5-lipoxygenase)
- ANP32E (acidic nuclear phosphoprotein 32 family member E)
- ATF5 (activating transcription factor 5)
- CCNF (cyclin F)
- CDC25A (cell division cycle 25A)
- CDC42 (cell division cycle 42)
- CDC45 (cell division cycle 45)
- CDC6 (cell division cycle 6)
- CDK1 (cyclin dependent kinase 1)
- CENPU (centromere protein U)
- CFH (complement factor H)
- CKS2 (CDC28 protein kinase regulatory subunit 2)
- CYCS (cytochrome c, somatic)
- DNAJC9 (DnaJ heat shock protein family (Hsp40) member C9)
- DTL (denticleless E3 ubiquitin protein ligase adapter)
- EIF5A (eukaryotic translation initiation factor 5A)
- ENO1 (enolase 1)
- FEN1 (flap structure-specific endonuclease 1)
- FOXM1 (forkhead box M1)
- GALE (UDP-galactose-4-epimerase)
- GALNT3 (polypeptide N-acetylgalactosaminyltransferase 3)
- GINS1 (GINS complex subunit 1)
- GINS2 (GINS complex subunit 2)
- GMNN (geminin DNA replication inhibitor)
- GTSE1 (G2 and S-phase expressed 1)
- KRT13 (keratin 13)
- KRT19 (keratin 19)
- MCM10 (minichromosome maintenance 10 replication initiation factor)
- MCM2 (minichromosome maintenance complex component 2)
- MCM3 (minichromosome maintenance complex component 3)
- MCM5 (minichromosome maintenance complex component 5)
- MCM6 (minichromosome maintenance complex component 6)
- MELK (maternal embryonic leucine zipper kinase)
- MLLT11 (MLLT11 transcription factor 7 cofactor)
- NET1 (neuroepithelial cell transforming 1)
- PAICS (phosphoribosylaminoimidazole carboxylase and phosphoribosylaminoimidazolesuccinocarboxamide synthase)
- PCNA (proliferating cell nuclear antigen)
- PIN1 (peptidylprolyl cis/trans isomerase, NIMA-interacting 1)
- PLOD2 (procollagen-lysine,2-oxoglutarate 5-dioxygenase 2)
- PNP (purine nucleoside phosphorylase)
- POLE2 (DNA polymerase epsilon 2, accessory subunit)
- PPP2R3C (protein phosphatase 2 regulatory subunit B''gamma)
- PSME3 (proteasome activator subunit 3)
- RAD51 (RAD51 recombinase)
- RAD51AP1 (RAD51 associated protein 1)
- RANBP1 (RAN binding protein 1)
- RFC2 (replication factor C subunit 2)
- RFC3 (replication factor C subunit 3)
- RRM1 (ribonucleotide reductase catalytic subunit M1)
- RRM2 (ribonucleotide reductase regulatory subunit M2)
- SFRP4 (secreted frizzled related protein 4)
- TACC3 (transforming acidic coiled-coil containing protein 3)
- TDO2 (tryptophan 2,3-dioxygenase)
- TK1 (thymidine kinase 1)
- TMEM158 (transmembrane protein 158)
- TSPYL5 (TSPY like 5)
- TUBG1 (tubulin gamma 1)
- UBE2C (ubiquitin conjugating enzyme E2 C)
- USP1 (ubiquitin specific peptidase 1)
- ZWINT (ZW10 interacting kinetochore protein)

Gene list: LJP005 HS578T 24H-GSK-1059615-0.37
